Gene set: Irinotecan_NCI-H460
Species: Homo sapiens
Database: Harmonizome dataset Tahoe Therapeutics Tahoe 100M Perturbation Atlas
Description: Irinotecan perturbation in NCI-H460 cell line (Tahoe Therapeutics)
Set type: drug perturbation
Association: gene-drug perturbation associations by differential expression of gene following drug perturbation
Measurement: gene expression by RNA-seq

Increased expression (100):
PDE4D CD55 PDE10A PDE3A PM20D1 P3H2 RPS6 KYNU DPP10 PITPNC1 DST SMOC1 PTPRM SMAD2 PSD3 MAML3 PRKN PLEKHA5 MAP7 RPS12 TPT1 RPL37A RPS8 ADARB2 PDE7B
PDLIM5 EEF1A1 ANTXR1 NALF1 ATP1B3 HSP90AA1 PLCB1 FMNL2 DOCK4 PRELID2 ZSWIM6 ATP2B1 XYLT1 CHL1 COL4A5 COL8A1 INTS6 HERC4 IMMP2L RAD51B DOCK5 MDM2 RPL31 AGTPBP1 RPS17
SH3KBP1 RPS2 SLC2A13 NRXN3 CADM2 FNDC3A EXT1 ARIH1 RPL9 CREB3L2 CACNA2D3 FAM107B DENND1A RPS23 AUTS2 NHS RPL26 FNIP1 TMTC2 CTIF AEBP2 CUX1 RPS19 TTC28 SVIL
ARHGEF7 NR3C1 ASCC3 SLC44A1 KIAA0825 SQSTM1 RGS2 CDH13 FBXL7 RPS3 SNCA RPL37 PCDH15 DNAH14 ATRX EPHA4 PTPN14 GPHN TNFAIP3 HSPA8 RPL7A ATXN1 RPL27 BNIP3 RPS27

Decreased expression (100):
- FN1 (fibronectin 1)
- HSPA5 (heat shock protein family A (Hsp70) member 5)
- NAMPT (nicotinamide phosphoribosyltransferase)
- HSP90B1 (heat shock protein 90 beta family member 1)
- GAPDH (glyceraldehyde-3-phosphate dehydrogenase)
- TXNRD1 (thioredoxin reductase 1)
- TMSB10 (thymosin beta 10)
- ASPH (aspartate beta-hydroxylase)
- TFPI2 (tissue factor pathway inhibitor 2)
- RTN4 (reticulon 4)
- TM4SF1 (transmembrane 4 L six family member 1)
- GDA (guanine deaminase)
- CANX (calnexin)
- NEK7 (NIMA related kinase 7)
- PGK1 (phosphoglycerate kinase 1)
- EFNA5 (ephrin A5)
- CDH11 (cadherin 11)
- TRIO (trio Rho guanine nucleotide exchange factor)
- LIMCH1 (LIM and calponin homology domains 1)
- HSP90AB1 (heat shock protein 90 alpha family class B member 1)
- CXCL8 (C-X-C motif chemokine ligand 8)
- UBC (ubiquitin C)
- SCD (stearoyl-CoA desaturase)
- HSPD1 (heat shock protein family D (Hsp60) member 1)
- PTMA (prothymosin alpha)
- OGA (O-GlcNAcase)
- EIF4A1 (eukaryotic translation initiation factor 4A1)
- TGFBI (transforming growth factor beta induced)
- PTPN12 (protein tyrosine phosphatase non-receptor type 12)
- ITGB1 (integrin subunit beta 1)
- PRRC2C (proline rich coiled-coil 2C)
- ERO1A (endoplasmic reticulum oxidoreductase 1 alpha)
- SPAG9 (sperm associated antigen 9)
- TNPO1 (transportin 1)
- VIM (vimentin)
- GPRC5A (G protein-coupled receptor class C group 5 member A)
- EEF2 (eukaryotic translation elongation factor 2)
- FLNB (filamin B)
- RAI1 (retinoic acid induced 1)
- PDIA3 (protein disulfide isomerase family A member 3)
- AGFG1 (ArfGAP with FG repeats 1)
- RASSF8 (Ras association domain family member 8)
- MYOF (myoferlin)
- ENO1 (enolase 1)
- POLR2A (RNA polymerase II subunit A)
- ENAH (ENAH actin regulator)
- NAP1L1 (nucleosome assembly protein 1 like 1)
- LMAN1 (lectin, mannose binding 1)
- CYP1B1 (cytochrome P450 family 1 subfamily B member 1)
- SLC2A3 (solute carrier family 2 member 3)
- NUCKS1 (nuclear casein kinase and cyclin dependent kinase substrate 1)
- PABPC1 (poly(A) binding protein cytoplasmic 1)
- BIRC6 (baculoviral IAP repeat containing 6)
- SRGN (serglycin)
- CD109 (CD109 molecule)
- PJA2 (praja ring finger ubiquitin ligase 2)
- AKT3 (AKT serine/threonine kinase 3)
- NRCAM (neuronal cell adhesion molecule)
- MAP3K2 (mitogen-activated protein kinase kinase kinase 2)
- LDHA (lactate dehydrogenase A)
- PDGFA (platelet derived growth factor subunit A)
- SERPINB2 (serpin family B member 2)
- CRIM1 (cysteine rich transmembrane BMP regulator 1)
- PTGR1 (prostaglandin reductase 1)
- TAF1D (TATA-box binding protein associated factor, RNA polymerase I subunit D)
- PDIA6 (protein disulfide isomerase family A member 6)
- ELL2 (elongation factor for RNA polymerase II 2)
- PCBP2 (poly(rC) binding protein 2)
- HIF1A (hypoxia inducible factor 1 subunit alpha)
- AVL9 (AVL9 cell migration associated)
- ANKRD28 (ankyrin repeat domain 28)
- ATP13A3 (ATPase 13A3)
- BMERB1 (bMERB domain containing 1)
- SAMD4A (sterile alpha motif domain containing 4A)
- USP3 (ubiquitin specific peptidase 3)
- S100A6 (S100 calcium binding protein A6)
- GOLGA4 (golgin A4)
- IGF2BP3 (insulin like growth factor 2 mRNA binding protein 3)
- MFF (mitochondrial fission factor)
- LOC112694756 (uncharaterized LOC112694756)
- NPAS2 (neuronal PAS domain protein 2)
- KMT2C (lysine methyltransferase 2C)
- CTSC (cathepsin C)
- TOP2A (DNA topoisomerase II alpha)
- SLC25A37 (solute carrier family 25 member 37)
- RBM39 (RNA binding motif protein 39)
- WDR45B (WD repeat domain 45B)
- KPNB1 (karyopherin subunit beta 1)
- MAP1B (microtubule associated protein 1B)
- GARS1 (glycyl-tRNA synthetase 1)
- IGFBP3 (insulin like growth factor binding protein 3)
- ARHGAP29 (Rho GTPase activating protein 29)
- CALU (calumenin)
- RBPJ (recombination signal binding protein for immunoglobulin kappa J region)
- TM9SF3 (transmembrane 9 superfamily member 3)
- P4HB (prolyl 4-hydroxylase subunit beta)
- ZFC3H1 (zinc finger C3H1-type containing)
- KDM3A (lysine demethylase 3A)
- ADAM17 (ADAM metallopeptidase domain 17)
- NUP58 (nucleoporin 58)
